Organism: Homo sapiens
Source: Enrichr library Sciplex Drug Perturbation Signatures 2025
Set type: genes differentially expressed after treatment with a drug or compound
Resource: https://jaspar.elixir.no/

Up-regulated or higher (499):
AAK1, ABCA5, ABCC3, ABHD3, ACLY, ACTG1, ACTR3, ADGRV1, AFDN, AGAP1, AGPAT2, AHNAK, AKAP10, AKAP8L, AKR1A1, ALG3, ALG8, AMFR, AMMECR1, ANLN, AP2S1, APBB2, APMAP, APP, AQR,
ARB2A, ARFGAP2, ARID1A, ARID1B, ARID3A, ATF7IP2, ATG7, ATMIN, ATP11C, ATP5F1E, ATP5MC2, ATP8A2, ATXN3, ATXN7, BARD1, BAZ1A, BAZ1B, BCAS1, BCKDHB, BCL2, BCOR, BCR, BICDL2, BLTP2, BLVRB,
BMPR2, BPTF, BRI3BP, C2CD5, CALCR, CALM1, CALR, CARMIL1, CASK, CBFA2T3, CBL, CCDC47, CCSER2, CD63, CD99L2, CDC25C, CDC42BPB, CDK12, CDK13, CDV3, CELSR2, CENPP, CEP128, CEP192, CEP250,
CFDP1, CHLSN, CHST15, CLASP1, CLASP2, CLCN7, CLSTN1, CLU, CMSS1, CNOT6, COA1, COL12A1, COX5B, COX6C, CPSF2, CPT1A, CRIM1, CS, CST3, CTBP2, CTNNA1, CUTA, CUX1, CYB561, CYBA,
CYREN, DAAM1, DAXX, DCAF10, DCAF7, DCBLD2, DCLK1, DDB1, DDTL, DDX46, DEK, DEPDC5, DEPTOR, DERL1, DGKD, DHCR7, DIAPH1, DIAPH2, DIAPH3, DIP2B, DPH6, DST, DTNA, DYNC1H1, ECI1,
EDC3, EEF1A1, EEF1D, EEF2, EIF3E, EIF4G3, ELAPOR1, ELF2, ELP4, ELP6, ENOSF1, EPCAM, EPHA4, EPHA7, EPRS1, EPS15, ERBB3, ESR1, EVL, EXOC4, EXOC6B, FAF2, FAM222B, FANCC, FARP2,
FASTKD1, FBL, FBRSL1, FBXO11, FBXO28, FBXW11, FCHSD2, FIBCD1, FLNA, FTH1, FTL, FUT8, GARRE1, GINS1, GNGT1, GNPTAB, GOLGB1, GOLM2, GOLPH3L, GPHN, GREB1, GRINA, GSPT1, GXYLT1, H2AJ,
H3-3B, HACL2, HDGFL3, HELZ, HIF1AN, HIP1, HM13, HMCN1, HMGA1, HNRNPAB, HNRNPC, HNRNPU, HSP90AA1, HSP90AB1, IDH1, IGF1R, IGFBP4, IGFBP5, IGSF1, IMMP2L, IQGAP1, ITCH, ITFG1, IWS1, JARID2,
JMJD1C, KAZN, KCNMA1, KDM2A, KHSRP, KIAA0586, KIF16B, KIF1B, KIF3B, KLHL20, KLHL22, KMT2A, KRT8, KRT80, KSR2, KTN1, L2HGDH, LAMC1, LAMP2, LARP1, LARS1, LCORL, LMBR1, LMX1B, LPCAT1,
LSM12, LUC7L3, MAGED2, MALRD1, MAML3, MAP3K20, MAP3K5, MAP4, MAST2, MAST3, MBOAT7, MCM3AP, MED13, MEF2A, MGP, MIA2, MIPOL1, MRPL13, MRPL37, MRTFA, MRTFB, MSI2, MSL2, MTDH, MUC16,
MUSK, MYADM, MYL6, MYO19, MYO5A, MYO5C, NAA16, NAA50, NAALADL2, NAP1L1, NBEAL1, NEDD4, NEO1, NFATC2, NGLY1, NOL10, NONO, NOP58, NR2F2, NRAS, NRCAM, NRP1, NSMCE2, NUBPL, NUCB1,
NUCKS1, NUDT5, NVL, OAZ1, OIP5, OSBPL8, OSBPL9, PABPC1, PABPC4, PANK3, PBRM1, PCMT1, PCYOX1, PEAK1, PEBP1, PEX14, PGPEP1, PHACTR2, PHIP, PHYKPL, PIAS1, PIGU, PKD1, PKM, PLEKHA6,
PLOD2, POLA1, POLE2, POLR2L, POTEF, PPIP5K2, PPM1D, PPP1R10, PPP2CB, PREX1, PRKCH, PRLR, PROC, PRRC2C, PRXL2A, PSD3, PSMD12, PSPC1, PTGES2, PTPN11, PTPN2, PTPN9, PURA, RAB1A, RAB2A,
RAB6A, RABGAP1L, RACK1, RAD51B, RAPGEFL1, RB1CC1, RBBP6, RBM25, RBM3, RBM33, RBM47, RBMX, RDX, REEP5, RERE, RERG, REV3L, RGS6, RHBDD1, RHPN2, RICTOR, RNASE3, RNFT1, ROCK2, RPL10A,
RPL12, RPL15, RPL18, RPL19, RPL23, RPL23A, RPL28, RPL29, RPL31, RPL32, RPL35, RPL35A, RPL36A, RPL37A, RPL39, RPL5, RPL6, RPL7A, RPL8, RPLP0, RPLP1, RPS11, RPS14, RPS15, RPS15A,
RPS16, RPS17, RPS18, RPS19, RPS2, RPS20, RPS29, RPS3, RPS3A, RPS4X, RPS5, RPS6, RPS6KA3, RPS8, RPS9, RPSA, RREB1, RSL1D1, RSL24D1, RUSC1, SAMD12, SCD, SCFD1, SCRN1, SDK1,
SEH1L, SERINC5, SET, SGCG, SHANK2, SIDT1, SKIC3, SLA2, SLC11A2, SLC12A9, SLC25A2, SLC25A29, SLC25A43, SLC2A13, SLC39A6, SLC3A2, SLC52A2, SLC6A14, SLC7A2, SLX4IP, SMAD3, SMAP1, SMYD3, SOD1, SON,
SORCS1, SOS1, SOS2, SPAG7, SPC25, SPINT2, SPNS1, SPTBN1, SQLE, SRGAP1, SSR1, ST8SIA4, SUMF1, SURF4, SYNE2, SYT12, TACC1, TANC2, TAOK3, TCERG1, TCFL5, TENM3, TFF1, THRAP3, TMC4,
TMED2, TMED3, TMEM192, TMPO, TMSB4X, TOM1L1, TOP6BL, TPD52, TRERF1, TRIQK, TRPM7, TTC17, TTC28, TTC3, TTC39B, TTI1, TUBGCP4, UBA52, UBC, UBE3C, ULK4, USP1, USP15, USP48, VIRMA,
VKORC1, VPS45, VTI1A, WDFY1, WDFY3, XIAP, YAF2, YME1L1, ZBTB1, ZBTB11, ZFAND6, ZHX3, ZMYM5, ZNF251, ZNF280D, ZNF292, ZNF367, ZNF43, ZNF609, ZNF638, ZNF675, ZNF721, ZNF736, ZNF800

Down-regulated or lower (500):
FBXW5, DDX56, RNASE1, ZFP36L2, SLC38A1, KBTBD2, CDC42SE2, EPB41L2, MIDEAS, SOX4, KIF21A, MAP2K4, PODXL, SKA2, NCAPD2, PKP4, ADAM10, PPP1R12B, WASL, EIF2AK3, PDZRN3, LTBR, RNF13, UBTF, MAGI3,
PSMG2, GALNT2, FGF13, RANGAP1, ADAMTS19, TRPS1, QKI, KMT2C, CADM1, NDUFS6, SETX, BSG, TGFB2, BMP7, ERBB4, AK8, RDH11, NUP98, ZBTB43, UBB, XRCC4, BAZ2B, PLEKHA5, MBOAT1, RARA,
NHERF1, TAF7, RSRC2, PCNT, EIF2AK2, MAP4K3, ZC3H14, CARM1, HNRNPK, ANKS1A, RNF216, ACACA, ISG15, HS6ST3, TUBB, TUBD1, FASN, DLG5, ZNF407, TCEA2, RFWD3, CELSR1, CTNNA3, FNDC3B, CLIP1,
NCKAP5, SLTM, OLA1, RALY, NR6A1, NR4A1, RNF169, FKBP4, RASGRP1, WDR4, RAD23B, ANKRD12, VCL, PLCB4, FNBP4, TRIM33, GRN, EIF4G1, LRP1B, ARHGAP35, GAPDH, HMGB1, COG8, MLLT3, SACK1B,
TPM4, METTL2A, BCAS4, CRYBG1, SYTL2, LGALS3BP, PTPRA, WWP1, HERC6, PCCB, IDS, CLN6, CALCOCO2, ETF1, SCAF11, ZNRF1, DNM2, LNPK, JAK1, CCNI, LITAF, KMT5B, UBR2, FERMT2, EMP2,
DENND1A, PITPNB, LNX1, ITGAV, SFXN2, ZNF331, HID1, PLXNA4, ALDH6A1, HS3ST3A1, TMEM164, SYTL4, GNAI3, XPO6, APPBP2, TUBA1B, NINL, PARD3, PHTF2, NECTIN2, SELENOS, GLE1, YLPM1, SCAI, ESRP1,
PARP14, TTC6, UPF2, P4HB, PERP, IDI1, MAPK8, CBX4, ATP6AP1, MAP7, FRYL, TMEM120B, PRCC, ACAD10, VCP, NDUFA1, MYH9, HSPB1, CTNND2, SEPTIN9, ABTB2, LYPD6, SLC30A5, USP3, NCOR1,
HECTD4, VWA8, AGR2, ABCC5, HIVEP3, AK1, CERS2, ZNRF3, UNK, TRAP1, RAI1, FOXRED2, KCNK6, THEM6, MLPH, PSMD8, ZBTB35, TPBG, MYOF, VMP1, ZNF804B, BCAS3, CHEK2, ANKS1B, GOLGA4,
MBD4, MTHFD1L, UBR3, SLC25A25, E2F6, TMCC1, MAPKAPK2, HIF1A, EEF1A2, PBX3, TUBGCP2, NMD3, TRIO, ATXN1, MAP4K5, PPP1CA, PITPNC1, CTNND1, WWP2, EPB41L5, GATAD2B, PMEPA1, PAWR, PPP1R14B, APRT,
ZBTB7A, NRDC, NMRAL1, UGDH, ADAR, MROH1, MECP2, NHP2, CAB39, MON2, SVIL, USP6NL, TMEM131, PPM1B, GRIPAP1, CNKSR3, NLK, HBP1, ITGB6, NIPAL2, RNF168, PLCB1, PTBP2, ARHGAP17, TAF4,
OGA, SNX13, PRDX5, MAP3K1, DCDC2, NRBP1, NUMB, CTSD, ARHGEF12, TOP1, PHF20, CORO1C, NRG3, ATRNL1, H2BC8, ZNF487, GPRC5A, NFAT5, PRSS23, SAE1, CAMSAP2, KCMF1, CDH18, SEMA3C, TRIP12,
SUFU, SRPK2, CERS6, STAU1, HDAC2, SPC24, TET3, NUFIP2, CMC2, ABHD17C, FBXL17, KATNIP, BAG1, QRICH1, SNX29, IFT54, CD276, ATRAID, MRPS27, SULF2, MTSS1, CSNK1A1, NEMF, SLC24A3, ITPRID2,
CAND1, TNPO1, ZFHX3, RABGAP1, DICER1, KCNJ3, USP22, CENPE, ADIPOR2, GLYR1, LMNA, TAF3, RPS6KB1, MACROD2, IFI27, PCCA, SETD1B, UBE4A, TUG1, TBC1D30, ZFC3H1, MYO1E, MYBL1, PRPF6, EIF3A,
MAN1A2, IQCN, TCF7L2, LLGL2, SETD5, PALLD, RNF115, SEPTIN6, UBL4A, TOP2B, BASP1, PPIB, GLI3, ATOSA, COBL, DYNC2I2, UBE4B, AHCTF1, TECPR2, BRD10, PARD6B, PTPRS, LOC112694756, SLC25A24, ALCAM,
RYBP, PACS1, GTF3C1, ZRANB3, SMURF2, MESD, SEC23A, ZFAND3, RRP12, NEDD9, BAG3, DOCK1, DTNBP1, TPD52L1, LMNB1, MRPS18B, ZC3H18, PKN1, SSR2, RIOK3, TRIM37, RHOBTB3, GSN, KIAA0319L, KYNU,
STK39, TOGARAM1, SGPL1, MTMR14, RC3H1, TMED10, HNRNPA2B1, KDM5B, NHSL1, MUC1, YWHAZ, ATL2, MACF1, SNX8, TTC19, EP400, PTPN4, RUNX1, PAPSS2, NQO1, MDM2, ZNF592, DNAJC1, CLPTM1, ENTREP1,
PPP2R3C, CCSER1, PRICKLE2, PLEKHA7, PROSER2, SGMS1, ESPN, CELF1, IFI6, SELENOI, TMPRSS4, ZSWIM6, FMN1, SFSWAP, SENP1, DNAJB6, ASPM, RBL2, SENP6, GATA3, PDCD4, PRKCE, ATP2A3, NRIP1, PPA1,
CRK, SYNJ2, SLMAP, INPP4B, GLCCI1, RNF24, SIK3, CD9, NPLOC4, CMIP, CADPS2, PATJ, INTS4, HCFC1, SPOPL, GPATCH1, DCLRE1C, TMEM160, TUFM, AP3B1, USP32, NCOA3, STK24, ASH1L, SPIRE1,
MTX2, ZNFX1, GLO1, SZRD1, AKT1, GULP1, NPAT, NR3C1, ITGB1, NEK7, B4GALT1, PFN1, BUD23, ADNP, DBNDD1, FOXO3, NF1, BCAS2, MMS19, TMEM150C, EXOC1, ZNF106, ASCC3, WDR20, RAB31,
CPA6, YWHAE, ACTN4, BRD2, SIPA1L1, RMND5B, ARHGAP24, ANKRD17, DSTN, PAN3, GAN, UBAP2L, TMEM178B, MSH6, PTMS, STAT1, FBXL18, CENPB, TANC1, COBLL1, PPP3CA, RC3H2, DDX27, WEE1, SLC35F5

Gene set: MCF7 PF-3845 10UM 24H
